Set: CRCGN015_MCF10A.WT.HP_24H:P09
Species: Homo sapiens
Database: Harmonizome dataset Carcinogenome Chemical Perturbation Carcinogenicity Signatures
Description: 4-aminodiphenyl 11.12 um perturbation at 24 h in MCF10A.WT.HP (Carcinogenome)
Set type: small molecule perturbation
Association: gene-small molecule perturbation associations by differential expression of gene following small molecule perturbation
Measurement: gene expression by L1000 assay

Increased expression (8):
- ABCC5 (ATP binding cassette subfamily C member 5)
- TLR4 (toll like receptor 4)
- MELK (maternal embryonic leucine zipper kinase)
- CTNNAL1 (catenin alpha like 1)
- TXNL4B (thioredoxin like 4B)
- ARID5B (AT-rich interaction domain 5B)
- KIF11 (kinesin family member 11)
- FZD7 (frizzled class receptor 7)

Decreased expression (27):
CYCS, GDF15, LSM5, COX6C, VDAC1, MSN, MTERF3, GGCT, SLC35F2, FPGS, COX7C, PRRX2, USP5, PSIP1, LOC107986346, SELENOW, GPT, CBX3, MAP3K10, KBTBD2, FKBP9, RPS6KB2, PKP3, STYXL1, REXO2,
ATP5F1E, DNAJA3
